MARCKS
Homo sapiens, Harmonizome dataset LINCS L1000 CMAP CRISPR Knockout Consensus Signatures

myristoylated alanine-rich protein kinase C substrate. The protein encoded by this gene is a substrate for protein kinase C. It is localized to the plasma membrane and is an actin filament crosslinking protein. Phosphorylation by protein kinase C or binding to calcium-calmodulin inhibits its association with actin and with the plasma membrane, leading to its presence in the cytoplasm. The protein is thought to be involved in cell motility, phagocytosis, membrane trafficking and mitogenesis. [provided by RefSeq, Jul 2008] (NCBI Entrez Gene Database, 4082)

Link: https://ncbi.nlm.nih.gov/gene/4082
Set type: gene perturbation
Association: gene-gene associations by differential expression of gene A following perturbation of gene B
Measurement: gene expression by L1000 assay

Increased expression (249):
SPRED2 MMP9 LTF TPSAB1 CXCL13 RPS4Y1 ALOX5AP METRN IFI27 IFI6 FIS1 SFRP4 TRIB2 HMGCS1 S100A8 S100A9 TIMP3 INHBA MLPH TEX10 SERPINF1 SFN CST7 TGFB3 PTN
MAP7 IGFBP2 HSPA2 CEACAM6 LPAR1 FPR1 GLUL IL1RN C5AR1 COLEC12 TXLNA LRRC15 IFITM1 BCL2A1 STXBP2 GNB2 COMP COCH ASPN MCOLN1 LBH IGFBP6 S100A12 LYRM4 AGR2
SMURF1 MRPL12 VEGFA CA12 STK26 PGGHG AEBP1 CLDN4 ATP5MF CEACAM8 SLCO2B1 SIRT3 DSP TNFAIP6 THBS4 OLFML2B ITGAM ZDHHC11 PLXDC1 CPA3 FASN APOD TRIP6 MMP8 C1QA
SYNE1 DKK1 CSTA FCER1G BAG1 SEM1 BPI CD81 RELB RRAGA POLR2J RNASE1 MMP14 MARCKSL1 GATAD1 MXRA7 SPARCL1 SIX1 CLDN3 RAMP1 GNG10 EIF1AY NAMPT PRKCZ MXRA5
CAPN3 PTK2B CD14 SPRY4 PRKCD SELENOP JMJD6 TNC RNF19B TARP PDGFRB TCN1 ELOVL5 MYL1 CCL4 CYTH1 NUTF2 DDAH1 CEL AZGP1 ABCC4 MMP1 KDM5D COL7A1 ARG1
MET JUNB GEM DNAJC12 JPT2 DDX6 COG7 SIX2 HOPX RCAN1 SYT17 KANK1 PILRB FOXA2 LHPP RPL36 RHOB CD248 FXYD1 ANXA6 SLC6A1 HSPB8 CXCL3 PENK UBL3
NDUFA3 NCF1C F12 SLC2A6 SEMA4D KCNS3 GADD45A ICA1 PLA2G7 DYNLL1 LCP2 NPC2 ENPP2 KLRK1 CDH11 C3AR1 EGFL6 KRT19 C1S IRF9 SHTN1 S100A2 SERPINH1 TBX2 FKBP11
TNFRSF12A CD8A USP18 TPST1 PMP22 PTP4A3 HPGDS CTSK PSTPIP2 TSPAN13 CFB TSKU ELN LIF BIK CHKB SMYD3 RPRD2 ADGRF5 PRSS8 TNNT1 S100A14 TSPAN15 TIMM22 PRG2
MAD1L1 CTSD TRAPPC6A POLR1D ARPC1A BAG2 ISLR RGS10 DUSP5 FCGR2A ZNHIT1 PRR5 EMP1 RNF141 IRF7 CBX1 RETREG1 MSRB2 LGALS3BP SGPL1 PPA1 CXCL10 FMOD SH3GLB2 P4HA1
EDNRA ARID1A FEM1C ALOX15B TCAF1 MRPS34 PTPRD PAK1 KLHDC10 SEC14L2 CLEC5A CCL19 CPSF4 TYROBP MAP2K2 TSEN2 NFATC3 AK1 SERPINA1 CHERP NPIPB3 MBL2 WEE1 SPINT2

Decreased expression (249):
SSBP2, SNX7, FZD6, SFRP1, CD40, SST, HHEX, DPYD, NUDT9, MT1F, MAGEA3, CRYBG1, XIC, HS2ST1, ADGRL2, MT1G, MT1H, TMEM47, PLCB1, PLA2G4A, MT1E, ARNT2, CHAC1, DPYSL3, SLC35A3,
CLEC2B, MYL9, MT1HL1, ACTG2, MBOAT7, FHL1, C7, GLOD4, MAL, HCRT, NID1, PDE8A, FABP4, TGFBR3, TXNDC9, ANPEP, ADGRG6, MMRN1, GSTM3, EFEMP1, HERPUD1, CA2, PALMD, PPP1R3C, WWTR1,
SOSTDC1, CALB1, WDR7, MT1M, DHRS2, XPO7, MT2A, LY96, TGFBR2, L1CAM, FGFR2, COL1A2, MDFIC, TUBA1A, ID1, AKAP8, PPARG, UBE2E3, CHGB, GUCY2C, AKR1B10, SGCE, ARG2, HOXC6, HAPLN1,
FAM13B, CXCL12, DNAJB4, EIF5B, TEK, LEPR, CAV1, MMP2, TFRC, ZFPM2, PPP2R3A, DMD, HACD3, DZIP1, FDX1, HYOU1, MACF1, TPH1, RPS6KA2, ANXA1, BCAP31, PDZRN3, NR4A2, FBXO21, PTGER2,
QKI, HOXB7, CAV2, TFPI, MRPL18, ZNF395, DOK5, SSPN, DDX21, DIRAS3, SLC38A2, LPAR6, TCP1, MME, ELF1, MAGEA12, PTBP2, EAPP, TFDP1, ARMCX2, SRGN, TRPS1, BID, TYRP1, TM4SF1,
AURKB, ACAT2, GLIPR1, DCPH1, WNT5A, SLC6A8, OSMR, VTCN1, SGK1, TGIF2, PIK3CD, GULP1, UGT2A3, IRAK3, IL1R1, CASP4, ZC2HC1A, TCF21, ERG, GBP2, GABRP, PKIA, FADS3, BCAT1, OLFM4,
TMX4, MT1X, ADGRL4, MICB, MAMLD1, IL6ST, DUOX2, SUSD4, KRT23, OIP5, STX7, NFASC, SV2A, FLNA, AGPAT5, GSTA1, TMED5, ELF5, ADD3, AKR1C3, PBX1, ACP3, ITPRID2, TUBB6, BMP4,
CXCL6, PEG3, MANSC1, SNCA, HGF, BDNF, HEBP2, CHRM3, PDCD4, ARFGEF2, FBXO5, STMN2, SRPX, MSH2, MYH11, CTSA, RAD51AP1, POGLUT2, MCAM, ZNF232, PDE2A, ADIRF, GRK5, ORC1, MCUB,
GATA6, RNF24, MAN1A1, ARMC1, LMO2, FHOD3, FAIM, PRKACB, SERINC5, PAPSS1, E2F8, PKN2, DHRS9, UMOD, DEFA5, PBX3, BMP6, RNF138, PITX2, SOX10, BMX, CRIP2, XPNPEP1, LYZ, PEX3,
XK, CDH13, TPM2, CFH, IFI16, NR1D2, CTSZ, COQ2, SPINK1, PLSCR4, ATP1B3, LUM, EIF5A, MMP7, SHB, CRP, DNAJC6, RTN4, INHBE, ASB8, ZNF217, PAK2, VPS35, TRAPPC2
